# CCR6

Organism: Homo sapiens
Source: Enrichr library LINCS L1000 CRISPR KO Consensus Sigs
Set type: genes differentially expressed after knockdown, knockout, mutation or overexpression of the named gene
Resource: https://maayanlab.cloud/sigcom-lincs/#/Download

Up-regulated or higher (246):
PPP1R11, MX2, MAL, CDH2, RUBCNL, CERS6, LMNB1, TIMP3, EIF2S1, MT1E, TXNDC9, HAS2, PLCG1, CEACAM5, DHFR, LPL, ATP6V1D, FABP1, MT1F, SFTPD, CEBPD, HOPX, MAT2A, KRT2, QPRT,
ACAT2, S100A8, RCN1, DIRAS3, TIMM22, ERLIN2, TYRP1, MT1HL1, DPEP1, FCN3, DNAJA3, JRKL, BAMBI, PDE4B, ENO2, FKBP10, GGH, SLC47A1, TRIB2, PDLIM2, EDNRB, THY1, HMGCS1, PLPBP, AK4,
KIFAP3, MAGEA6, CASP2, CXCL3, ADORA2B, P3H4, FAM162A, RPP40, SIVA1, KRT5, MT1X, MT1M, IFRD2, AQP3, HSD11B2, FBXO11, SF3A3, ACTA2, PNPLA3, IL1RAP, CALML3, MARCKSL1, FCGBP, PHACTR1, LRP4,
MAGEA3, MRC2, ATP1A1, SPRED2, DOK5, DAXX, TFPI, DPYSL3, SDC1, RGS4, TBC1D4, FXYD6, SMAGP, SLC39A14, SNCA, PI3, LYRM4, SPRR1B, SFTPA2, SHCBP1, IGFBP5, EIF2S3, SFTPB, CRELD2, S100A7,
VCAM1, ARHGEF9, ARG1, BPHL, PCYOX1L, RPA3, WT1, EIF1AY, CHST7, MRPS27, PRKD3, ADH5, ATP10B, ALDOC, ALCAM, SLC15A2, HTRA1, GSTO1, RAB15, CX3CL1, FGFR3, BRCA1, CCDC47, ERAP1, BBOX1,
GLO1, C7, COPS7A, MOXD1, FGFR4, NQO2, PLAT, NR2F1, GM2A, CXCL14, SFTPC, CFDP1, PCSK1N, CTDSPL, ANXA6, DKK3, GMDS, SPARC, GAS1, PLSCR4, KRT1, HS2ST1, ICAM3, PTX3, ASCL1,
PTPRO, PSMD10, FOS, GSTA4, TCF21, KCNJ15, ETV5, MSMO1, IFITM1, TUBB2B, MDC1, ASH2L, CHL1, PRSS21, SATB2, HEY1, SPINK5, PLS3, ESD, RPA2, FGFBP1, BCL2A1, SV2A, CCL20, WDR7,
S100A2, BCHE, CCNF, PPT1, NSG1, LAGE3, GLUL, PLN, MMP9, NRN1, LAMP3, EMP2, KRT14, NFATC3, MRPS18B, ID4, LSM1, EDN1, MT1G, PIP5K1B, CCND2, GOLPH3L, RGS1, TMEM14A, CSPG5,
LMO3, IFI6, NGRN, FABP7, CD59, DMD, DCXR, TNC, CDKN1B, COLEC11, PTPRZ1, PHLDA1, PUF60, CXCL12, FERMT2, RNGTT, CD200, HNRNPL, IL2RG, LYRM1, MT2A, SOBP, ACOX2, MMP12, ADD3,
SNU13, CDC7, SIRT5, BGN, KRT6A, ALDH6A1, DMBT1, DNASE1L3, XPO7, SRPX, NR1I2, NREP, EBP, MT1H, NUDT21, NEBL, LAPTM5, DIPK1A, PNMA2, GYPC, PAH

Down-regulated or lower (245):
GALNT3, SCD5, MYO5C, IGF2BP3, CYBA, CLEC3B, ZFAND5, MYOF, TXNRD1, RAP2B, TRAM1, NCOA3, EPB41L4B, TSPAN15, CYP1B1, DNAJC12, LGR5, COL4A5, CTBP2, GAB2, KRT18, MLXIP, BAD, TLR4, RTN1,
ARNT2, PSAP, CFH, JMJD1C, BIK, ATP6V1G1, EGR1, NAV3, CAV2, PNN, CALCOCO2, NIT1, SHC1, TPD52L1, NBPF10, ASNS, SPINT2, FIS1, MAP7, CPB1, MID1IP1, MYC, PLAAT3, EEF1A2, TGM2,
OSR2, ULK1, ZBTB35, EPHX1, EREG, GOLGA8H, MAF, ID2, S100P, IRS2, CHGB, AZGP1, SORBS2, FGD6, ERBB3, PLXND1, DCLK1, COL15A1, ZNF22, GRB14, ENPP2, HSPA5, FRMD4B, DSE, MGLL,
STC1, KIF5B, KRT7, RHOD, DEPTOR, CLU, CORO1C, CCR2, FBXL5, P4HTM, TNFAIP2, PRNP, DDX21, RBM47, CPD, AK1, VAMP8, G0S2, RCAN2, PDGFD, YBX3, KRT19, MNDA, ANXA5, TGFBI,
CHGA, AKR1C2, FGL2, CYB5R2, HSPA1A, HSPB8, CDKN1C, ZNF536, AKR1B1, MAGEB2, HTATIP2, NR4A2, CXCL11, PPP1R15A, ECM2, AKR1C3, PHACTR2, GRIA2, ANXA4, HHEX, ARHGAP29, TACSTD2, HEBP2, NEFH, AMOTL2,
RPL10, RHOBTB3, SFRP4, CDS1, TOB1, RBP4, RRAGA, CD99, APOD, PLPP2, MAN2A1, CHAC1, GABRP, UGDH, GULP1, LYN, MBP, IGFBP6, STC2, PMEPA1, AMIGO2, NID2, ADIPOQ, KMT5B, ST18,
AGAP1, MS4A6A, UGT8, SPON2, RAB40B, ABCA5, ARL4A, DAAM2, MAG, SH3GLB2, RNF6, TPP2, FAM117A, PERP, GSN, ATP9A, RNASE1, INPP5A, APLP2, FA2H, ALDH1A1, ACADVL, CD40, DDIT3, MOCOS,
WFDC2, GPR37, ABHD4, UPF3A, MET, SLC7A11, SCGN, ANXA1, ALDH2, PPFIA1, TBX3, ADIRF, BTBD3, CX3CR1, ESRP1, RYBP, S100A11, LPAR1, HGD, PLCL2, OFD1, CPM, MGST3, S100A10, LARP6,
EPB41L3, EPCAM, CKS2, GNG11, GZMA, GABRE, EFHD2, NACC2, AKR1C1, ZDHHC11, SLC38A1, ISYNA1, CLDN7, MS4A3, MAP3K5, VLDLR, CIDEC, AKAP17A, CCNG2, EIF3A, ITIH5, KLK6, HSPA6, F13A1, HERPUD1,
ACTC1, ACSL1, DIXDC1, CD14, PIR, ANXA3, SLC38A2, HOXC6, CAV1, TPPP3, SOX17, SUN1, SHTN1, PLIN1, FNBP1, TBC1D12, HOMER2, MYRF, TRIB3, SLC27A6
